Organism: Homo sapiens
Source: Harmonizome dataset LINCS L1000 CMAP Signatures of Differentially Expressed Genes for Small Molecules
Set type: small molecule perturbation
Association: gene-small molecule associations by differential expression of gene following small molecule perturbation
Measurement: gene expression by L1000 assay

Increased expression (49):
- 1060P11.3
- ACTG2 (actin gamma 2, smooth muscle)
- ADAMTS1 (ADAM metallopeptidase with thrombospondin type 1 motif 1)
- ADH1B (alcohol dehydrogenase 1B (class I), beta polypeptide)
- ATF3 (activating transcription factor 3)
- ATP1A2 (ATPase Na+/K+ transporting subunit alpha 2)
- ATP8A1 (ATPase phospholipid transporting 8A1)
- BASP1 (brain abundant membrane attached signal protein 1)
- CD24 (CD24 molecule)
- CDKN1A (cyclin dependent kinase inhibitor 1A)
- CNN3 (calponin 3)
- CRK (CRK proto-oncogene, adaptor protein)
- CRYAB (crystallin alpha B)
- CSRP1 (cysteine and glycine rich protein 1)
- CTBP1 (C-terminal binding protein 1)
- CTSG (cathepsin G)
- CXCL14 (C-X-C motif chemokine ligand 14)
- EFEMP1 (EGF-like fibulin extracellular matrix protein 1)
- FBN2 (fibrillin 2)
- FHL1 (four and a half LIM domains 1)
- GLIPR1 (GLI pathogenesis related 1)
- HSPB8 (heat shock protein family B (small) member 8)
- IGKC (immunoglobulin kappa constant)
- IGKV1-5 (immunoglobulin kappa variable 1-5)
- LAPTM4B (lysosomal protein transmembrane 4 beta)
- LTF (lactotransferrin)
- MAP1B (microtubule associated protein 1B)
- MYL9 (myosin light chain 9)
- NAMPT (nicotinamide phosphoribosyltransferase)
- NEFL (neurofilament light chain)
- PCCB (propionyl-CoA carboxylase subunit beta)
- PCGF2 (polycomb group ring finger 2)
- PDGFD (platelet derived growth factor D)
- RHOB (ras homolog family member B)
- S100A2 (S100 calcium binding protein A2)
- SERPINB1 (serpin family B member 1)
- SPINK2 (serine peptidase inhibitor Kazal type 2)
- SPTLC2 (serine palmitoyltransferase long chain base subunit 2)
- SRGN (serglycin)
- STMN2 (stathmin 2)
- TAGLN (transgelin)
- TCIM (transcriptional and immune response regulator)
- TNC (tenascin C)
- TPM1 (tropomyosin 1)
- TSPAN7 (tetraspanin 7)
- TUBB6 (tubulin beta 6 class V)
- UCHL1 (ubiquitin C-terminal hydrolase L1)
- VAT1 (vesicle amine transport 1)
- ZIC1 (Zic family zinc finger 1)

Decreased expression (29):
AMIGO2, ANO1, ARHGAP26, CCND2, DDX3Y, DUSP4, DUSP6, EIF1AY, ETV1, HLA-DMA, IGFBP3, IL1RN, ITGB5, LDHB, MMP12, MUC5B, MYB, NBPF10, NT5E, PEG3, PHLDA1, RPS4Y1, SCD, SFRP1, SPRY2,
TES, TESC, TIMP3, TRIB2

Set: BRD-K05104363_HY-50295_NPC_24.0_h_10.0_um
